CRCGN014_HEPG2_24H:E03
Homo sapiens, Harmonizome dataset Carcinogenome Chemical Perturbation Carcinogenicity Signatures

n-butyl chloride 40.8 um perturbation at 24 h in HEPG2 (Carcinogenome)

Set type: small molecule perturbation
Association: gene-small molecule perturbation associations by differential expression of gene following small molecule perturbation
Measurement: gene expression by L1000 assay

Increased expression (27):
PPARG, NOTCH1, P4HTM, NUDT9, SNAP25, PRR15L, CHN1, INTS3, ABHD6, RELB, EPHA3, UBQLN2, RXYLT1, CARMIL1, CBR3, ATP11B, PNKP, RAB21, DDX42, LOC122526780, ABHD3, SLC37A4, FPGS, RUBCNL, CGRRF1,
MAPKAPK2, IKBKE

Decreased expression (16):
ST6GALNAC2, FBXL12, GOLT1B, IARS2, FASTKD5, GDF15, COG7, ABL1, SLC7A5, NRIP1, TRIB3, FIS1, OXA1L, TLCD3A, TARBP1, RNF167
